Organism: Homo sapiens
Source: Harmonizome dataset LINCS L1000 CMAP Signatures of Differentially Expressed Genes for Small Molecules
Set type: small molecule perturbation
Association: gene-small molecule associations by differential expression of gene following small molecule perturbation
Measurement: gene expression by L1000 assay

Increased expression (81):
- 1060P11.3
- ABCA8 (ATP binding cassette subfamily A member 8)
- ACE2 (angiotensin converting enzyme 2)
- ADH1B (alcohol dehydrogenase 1B (class I), beta polypeptide)
- ADIRF (adipogenesis regulatory factor)
- AKAP13 (A-kinase anchoring protein 13)
- AKR1C1 (aldo-keto reductase family 1 member C1)
- AKR1C3 (aldo-keto reductase family 1 member C3)
- AXL (AXL receptor tyrosine kinase)
- BAG2 (BAG cochaperone 2)
- BBX (BBX high mobility group box domain containing)
- C1S (complement C1s)
- C6orf62 (chromosome 6 open reading frame 62)
- CADM1 (cell adhesion molecule 1)
- CHGB (chromogranin B)
- CLU (clusterin)
- CMAHP (cytidine monophospho-N-acetylneuraminic acid hydroxylase, pseudogene)
- COL4A5 (collagen type IV alpha 5 chain)
- CYP4B1 (cytochrome P450 family 4 subfamily B member 1)
- DCLRE1C (DNA cross-link repair 1C)
- DKK1 (dickkopf Wnt signaling pathway inhibitor 1)
- DYRK3 (dual specificity tyrosine phosphorylation regulated kinase 3)
- ELF5 (E74 like ETS transcription factor 5)
- EMX2 (empty spiracles homeobox 2)
- FOLR1 (folate receptor alpha)
- GATA3 (GATA binding protein 3)
- GPM6B (glycoprotein M6B)
- GSTA1 (glutathione S-transferase alpha 1)
- H2BC8 (H2B clustered histone 8)
- IDE (insulin degrading enzyme)
- IFI27 (interferon alpha inducible protein 27)
- IFITM1 (interferon induced transmembrane protein 1)
- IGFBP7 (insulin like growth factor binding protein 7)
- IGHMBP2 (immunoglobulin mu DNA binding protein 2)
- KCNMA1 (potassium calcium-activated channel subfamily M alpha 1)
- KLHL9 (kelch like family member 9)
- LAMP3 (lysosome associated membrane protein 3)
- LGR5 (leucine rich repeat containing G protein-coupled receptor 5)
- LMCD1 (LIM and cysteine rich domains 1)
- MICAL2 (microtubule associated monooxygenase, calponin and LIM domain containing 2)
- MNAT1 (MNAT1 component of CDK activating kinase)
- MS4A1 (membrane spanning 4-domains A1)
- MYH2 (myosin heavy chain 2)
- MYL2 (myosin light chain 2)
- N4BP2L2 (NEDD4 binding protein 2 like 2)
- NAT1 (N-acetyltransferase 1)
- NEDD9 (neural precursor cell expressed, developmentally down-regulated 9)
- NFIB (nuclear factor I B)
- PALMD (palmdelphin)
- PCOLCE2 (procollagen C-endopeptidase enhancer 2)
- PDK4 (pyruvate dehydrogenase kinase 4)
- PEG3 (paternally expressed 3)
- PGC (progastricsin)
- PHACTR2 (phosphatase and actin regulator 2)
- PLPP1 (phospholipid phosphatase 1)
- RAB11FIP2 (RAB11 family interacting protein 2)
- RFTN1 (raftlin, lipid raft linker 1)
- RPS11 (ribosomal protein S11)
- SCGB1A1 (secretoglobin family 1A member 1)
- SFTPA2 (surfactant protein A2)
- SFTPC (surfactant protein C)
- SGCB (sarcoglycan beta)
- SIK1 (salt inducible kinase 1)
- SOCS2 (suppressor of cytokine signaling 2)
- SORL1 (sortilin related receptor 1)
- STAR (steroidogenic acute regulatory protein)
- SVIL (supervillin)
- TCIM (transcriptional and immune response regulator)
- TGFBR2 (transforming growth factor beta receptor 2)
- THBS1 (thrombospondin 1)
- TMEM47 (transmembrane protein 47)
- TMT1A (thiol methyltransferase 1A)
- TNNC1 (troponin C1, slow skeletal and cardiac type)
- TRIM22 (tripartite motif containing 22)
- TRIM38 (tripartite motif containing 38)
- TUG1 (taurine up-regulated 1)
- UPK1B (uroplakin 1B)
- WIF1 (Wnt inhibitory factor 1)
- ZBTB16 (zinc finger and BTB domain containing 16)
- ZBTB20 (zinc finger and BTB domain containing 20)
- ZNF331 (zinc finger protein 331)

Decreased expression (64):
VCAN, PCCB, CANT1, PHLDA2, SNX10, ACSL3, SPR, EIF2S2, ATF5, G3BP2, FDPS, DUSP6, EIF1AY, ASMTL, SCAND1, PPT1, TPBG, HIRA, DYNLRB1, RPS4Y1, SOX9, DAD1, TMEM176B, SLC35F2, PTTG1,
TLE4, NPTX2, CPNE1, GSS, RTN2, ANXA4, MCUB, GORASP2, RND3, DDX3Y, SOX11, HAT1, CHMP4A, NUSAP1, LEF1, NRIP1, SCD, TNFRSF10B, S100A8, PSMB5, HOXB7, TLK2, BZW1, AZGP1, RNH1,
ELP1, RHOC, LITAF, CDC42, MRPS30, MET, ENOPH1, NDUFA13, CA2, CNDP2, CRK, SPRED2, PPP2R5E, ABCC3

Gene list: BRD-K97181089_3,5-diamino-N-carbamimidoyl-6-chloropyrazine-2-carboxamide KAJ-25_A375_6.0_h_10.0_um
